Gene list: Atazanavir (sulfate)_C32
Species: Homo sapiens
Database: Harmonizome dataset Tahoe Therapeutics Tahoe 100M Perturbation Atlas
Description: Atazanavir (sulfate) perturbation in C32 cell line (Tahoe Therapeutics)
Set type: drug perturbation
Association: gene-drug perturbation associations by differential expression of gene following drug perturbation
Measurement: gene expression by RNA-seq

Increased expression (100):
ASPH, IGFBP3, HIVEP3, MDM2, CD109, ESYT2, PITPNC1, GBE1, PTPN12, PRELID2, NBAS, PHF21A, FYN, PABPC1, AKAP12, ERO1A, UBR5, FMNL2, PTK2, CABIN1, RBPJ, NDRG1, RFX7, ITPR1, SETD5,
MARK3, CTTNBP2, GOLGA4, NUP58, YWHAG, KMT2E, NAV2, SRPK2, KMT2C, TAF15, PDK3, PRKRIP1, S100A6, MDGA2, TANC2, CENPF, PLOD2, FNDC3B, ATXN1, PAFAH1B1, SPRED1, MAGI2, CDK8, KTN1, POM121,
OGA, PAN3, SSBP3, PPFIA4, INSIG1, TMEM178B, KDM2B, SREK1, UBE2D3, P4HA1, COPA, ZC3H7A, CHSY1, CNOT2, UACA, ZYX, HELZ, MT2A, CAPZA1, RNF145, SMG1, PPP1R12B, EGLN1, SAMTOR, ZNF292,
INSIG2, MRPS6, PARVB, PTPN14, CDK19, RAP1B, AFF4, UBE2E1, BRWD1, YAP1, TAC4, ARID2, PPFIBP1, SNX14, PLA2G4A, GPC6, IGF2BP3, FOXJ3, TNFRSF19, CLMN, RAB6A, TBK1, KDM6A, RNF150, HNRNPM

Decreased expression (100):
GAPDH, HSPA5, FMN1, IFI16, HMCN1, FN1, FRMD4A, NAV3, CPED1, RHEB, FRMD5, DCBLD2, NPAS2, FOSB, COL19A1, NCOA7, IMMP2L, ARL6IP1, AHNAK, IFRD1, VIM, SEMA3A, EMP1, PAX3, GRIK5,
STAT1, EHBP1, EGR1, MACROD2, RLF, RUNX1, IER3, SERPINA3, NBEA, POLR2A, TMSB10, NAMPT, TLE4, TPT1, HBP1, TNNC1, CD74, SENP5, CDK14, TMEM263, OSMR, LOC102724023, SLC9A1, LRRC23, ADM,
BSG, PDIA4, ITPR2, LRMDA, LAMB1, ATXN7L1, LYST, EBF1, TCF12, TMTC2, FBXL17, TRAPPC9, SRSF7, JAZF1, MMP16, FBXO32, SPTBN1, SLC25A13, PDE4D, FAM53C, SNCA, DPYD, MOXD1, ACTG1, THBS2,
PLCB1, TRPM3, PDE10A, CAMK2D, DMD, MITF, TPI1, PDLIM5, STXBP5, AOPEP, LGALS1, NPR2, PPP2R2B, NEK7, ST3GAL6, ZSWIM6, TIMP3, RANBP17, HYCC1, INTS6, FHIT, FOS, RPLP1, SIPA1L1, SERINC5
